Gene set: CRCGN015_HEPG2_48H:L03
Species: Homo sapiens
Database: Harmonizome dataset Carcinogenome Chemical Perturbation Carcinogenicity Signatures
Description: aflatoxin-b1 10.7 um perturbation at 48 h in HEPG2 (Carcinogenome)
Set type: small molecule perturbation
Association: gene-small molecule perturbation associations by differential expression of gene following small molecule perturbation
Measurement: gene expression by L1000 assay

Increased expression (1000):
INPP1, CDPF1, H2BC21, P4HA2, DNAJB2, BLCAP, CDIP1, DHRS7, LRP10, ABHD4, RIC8A, HDGFL3, LOC122526780, H2AC6, BHLHE41, PHLDA3, TUBB6, PMAIP1, NOL3, PAOX, RALGDS, AMIGO2, EPHA2, ZNF415, LAMB3,
BTG2, KIF5C, FAM131A, TUBA4A, CPSF4, PNMA8A, PPP2R5B, PLEK2, COL17A1, CYB5R1, SLC14A1, RLN2, TMEM40, RTL8A, CSRNP2, IL4R, ZNF79, TMBIM1, VPS37C, MTRF1, PSMD2, NALF1, PFKM, BZW2, GMPR,
SCPEP1, JUP, HERC6, PARP12, SURF2, TAX1BP3, GABARAPL1, ETV7, SAMD9, RRAGC, DKK3, KISS1, IER5, IER3, MAPK13, TRIM22, MED9, ATF3, DRAP1, COL7A1, OPTN, ZSCAN9, PPP1R13L, TRNAU1AP, RSAD2,
PRR15L, RNF25, DYRK3, PSMB9, CTAG2, SCN3A, TIGAR, BEX4, H2BC12, PERP, THBS3, ICAM5, SLFN12, PPME1, SLC49A3, AK5, GHRH, SLC2A1, DDB2, SNAI2, CALCOCO1, SIGLEC15, ALX3, TMEM59, CD9,
GBP2, PCLO, TOR1B, PMP22, CHAC1, MARCHF2, LOC102723713, DNASE1L1, PEA15, RIN2, HSPB1, ATOSB, GPR87, HDHD5, TNIP1, GTPBP2, AOAH, RGL2, CCDC51, STARD5, MMP24OS, SPINT2, CAB39L, CLCA2, SERPINE1,
IRF7, TERF2IP, CFAP69, CROT, YPEL5, LOC124900388, CDADC1, RIPK4, CREBL2, WDR26, GPRC5D, PJA1, FHL2, SLC30A4, DDX43, UBE2L6, S100A11, DDX27, RTP4, UFM1, LAP3, KRT32, EHF, GJB5, FOS,
NTN3, LIMK2, SARS1, SEC14L2, EPS8L2, H2AB2, ZFP36, CCDC86, ALOX5, TUBG2, APOBEC3C, TRPV6, SPOCK3, HSPBAP1, GBP1, KCNA10, LY6G6F-LY6G6D, H2BC11, FOSL1, IFI27, CCDC25, TM6SF1, LDHB, MXI1, TRIM68,
TPPP, IFI6, PCDHA10, ABCC10, OPRD1, STAT1, THSD1, TOMM34, LOXL1, PLK2, IGFBP3, CCNG2, GNG11, ADAT1, ZNF34, TXLNA, TUFT1, TRAFD1, EDN1, SDC4, LDOC1, CAPRIN2, ALAS1, LARP6, FLNC,
CCDC90B, BUD31, ZNG1A, UBE2Q1, EML2, SPINT1, NACAD, ISL1, PIK3CA, SUGCT, APOBEC3F, GNA15, ALDH7A1, GABARAPL2, SOX15, PLCH2, MAP7D1, TXNIP, NCF2, MEAK7, GDI1, TFPI2, TUT1, RTL8C, RNF44,
PORCN, CAPN11, VEGFC, DSE, IRF9, MAF, FAT2, SLC50A1, TRIM21, RAB33A, SESN1, ARL4C, PRKCG, TRAPPC6A, BECN1, ELMO3, INA, HBEGF, EFNB1, CCL7, ZNF532, TRAPPC14, PINK1, TREM2, CLBA1,
RRAS, SLC75A1, ANGPTL2, SNAP91, RAB38, AP1G2, H2BC5, MAP9, GSTT2B, KRT17, DNAJB5, GPR75, CHMP5, GABARAP, TRIT1, YIPF1, FDXR, USB1, CDC16, TSC22D3, ARHGAP25, DUSP28, ULBP2, VDR, POLD4,
BNC1, CYP11B2, ADGRD2, ADRB2, NIT1, RHBDF1, SERPING1, PTP4A3, KLHL12, KLK5, PTPRN, KCNC4, PFKFB3, MEST, NFKBIL1, GADD45A, NEFH, KIF1A, SLC39A1, OAS2, EIF3D, TMEM184B, EDN2, RND3, IQSEC2,
AIRIM, VSX1, CNKSR1, KRT5, GPR153, IFIT3, GTF2B, HSFX2, MAFK, HERC3, CRABP2, H2AC19, IL25, THAP3, CXCL11, PRSS50, KLF5, TMEM140, HILPDA, CLEC7A, PDCD1, B3GNT4, SRI, PDE4A, KHDC1L,
ADAM8, LRRC42, PIAS3, BASP1, MYF5, ITGAM, GSDME, ATG14, FBXW7, MOSPD1, CCDC92, APOL5, PEX7, AP3M2, TMEM9B, GPC1, HLA-C, DERL2, TRIP6, CD86, NRIP3, KRT14, ARMCX4, CACNA1C, BSDC1,
CLEC4A, EXOC1, FFAR3, KIAA1614, CLDN7, IRF6, FAM90A1, LMAN1L, TUT7, TNFSF12, KCNA1, ARHGAP22, RFPL3, ANKZF1, SCUBE2, AMPD2, CHD8, UPP1, RHCE, NGFR, HLA-B, CD2BP2, HLA-E, PLSCR3, TPBG,
ZNF557, SLAMF8, MUC1, G0S2, BARX1, CHMP2A, PLK3, ISG20, MSX2, NELFE, RPS6KA6, ORAI3, BBC3, DUSP5, GHSR, RGPD1, PGK2, TSG101, ANXA8L1, SYNRG, CXCL13, HHAT, MBD1, LYPD3, KLK2,
DGKI, DOK7, INPP5K, FAM32A, CCL8, PAGE4, OXCT2, PMS2, RIN1, EPHA5, TAGLN3, CD59, RFPL2, CDCP1, REXO2, MKNK2, CYTH4, ZC3H12A, PTPN6, PRSS16, UBAP1, MTCH1, KIR2DL4, CRYBG2, DYNC1I1,
BCL2L2, MUC3B, DUSP6, ZNF350, WLS, SPSB1, LRRC47, SSPN, TACR2, TRANK1, APOL2, RIOK3, STMN4, ELAVL4, SLCO3A1, REEP2, UROD, EPHA7, SLC4A3, NEFL, FKBPL, TRIM49D2, SSH3, PIK3IP1, CLIC2,
CTSZ, SEC24C, TSHZ2, ARPIN-AP3S2, TAF7L, CCRL2, ZNF133, MYOF, SYT12, CD8A, CAPN1, PARP8, ZBED2, MICALL1, KLF11, ZMAT3, NRIP2, TRIM13, CHRNE, SERPINB7, GSPT2, ASB1, MAGEA9B, PLA2G4A, CBX7,
CBFA2T2, ROM1, RHD, EIF6, TTC4, MYH4, ACP5, UCMA, OPN1MW3, HLX, CABP1, ARL15, STYXL1, NECAP2, HTATIP2, ATP6V1E1, STMN2, ZNF562, RHAG, BPGM, CDK11A, FMNL3, DTD1, NDEL1, NBEA,
TCEAL4, FBXO3, PSTPIP2, CTNS, MMP12, MSTN, PSORS1C1, ENTPD3, EHD4, CEBPE, BMP2K, ICA1, ARMC9, RASGRP3, ZSWIM8, ZNF226, HLA-F, MMP24-AS1-EDEM2, AHNAK2, LAMC2, MUS81, NDRG4, VPS16, DGKB, SPATA7,
GNG12, EGR1, FKBP6, MARK1, ERMAP, SIL1, COL4A5, GBA1, TIMM22, HOXB2, PHC1, VPS37B, CDK5, ENPP4, ZNF155, HOXD1, PDE6B, ABCA12, RNF39, SPEG, JAG2, ECM1, FGF5, HSPB3, DGKA,
DHX32, PI4K2A, CRYBA2, LIN7B, HOPX, NDRG1, SP100, TRIM39-RPP21, ZNF23, PBXIP1, DUSP7, NT5E, METTL25B, ZFYVE26, FAU, SCGB1D2, ARAP2, RABGGTA, ZBTB17, ATPAF2, TOLLIP, DEPP1, GBX2, SGCA, MAP2K1,
CLIP3, BTN2A1, SCG5, LDAF1, OSBPL2, TMPRSS2, ARHGEF4, ELAVL3, DYNC2I1, SCGB2A2, HOXA1, PLBD1, RAB11FIP5, MRC2, KIAA0319, PLAT, HOXB13, H2BC3, RUSC2, SLC7A4, SCNN1D, UCHL1, EID1, ZNF506, EIF2B2,
PCGF3, RNASE12, CALY, DDX41, UNC13A, TNFAIP1, NEIL1, PLTP, GJA1, LOC124903372, NSG1, RGS20, CNPY4, PTGS2, MOGAT3, ASMT, TMEM41B, DHRS1, TNFRSF6B, IL36R, INHBB, TREML2, LIF, EPS8L1, GUCY2D,
ZBP1, PRDM13, BCL10, CYP17A1, BRDT, CDKN2B, GPR68, CAND2, WRNIP1, MATN4, CCDC169-SOHLH2, CLUL1, ST18, MAGEA8, PTGDR2, OR1E1, EVC, L3MBTL1, LPCAT4, KIR3DL2, FJX1, NME3, NFKBIE, BCAT2, BCORL1,
MX1, DYNC1I2, TIMP1, NGF, GNAT1, ARSD, JCAD, SH2D3A, HSD11B1, FIG4, SPTB, KHDC4, DYRK1B, PSMD13, BTBD8, ZNF783, CDKN1C, CNPPD1, TRIM5, ANK1, LIN37, UBQLN2, SUPV3L1, ADCYAP1R1, CTSF,
ROGDI, OTUB1, SNPH, ANKRD37, CCND3, IMPACT, TRO, LYRM9, STYK1, GUK1, ZNF514, AAGAB, UCP1, IFT140, IFT70A, BSCL2, DNALI1, CHIC2, KCNJ6, CXCR4, WWC3, PILRA, STX12, MDFI, KIAA0930,
SULT4A1, ITM2B, TBXA2R, SSTR3, IL20RA, PLAUR, KRT7, MAGEL2, LUC7L, PTPRE, TMEM265, TP53I3, KRT6A, ZNF671, TRIB1, TTLL7, PSMB10, TNFRSF12A, MYCL, IFT27, PRAMEF12, DOC2B, TAS2R3, CIRSR, MEGF8,
MAP3K7CL, NKX2-5, ROBO4, HIC1, GM2A, SRPK3, E4F1, IL15RA, HUNK, BTN3A1, LILRB2, DAGLA, GJA3, SLC25A16, PIGV, MC3R, AIPL1, GSTM3, RNF34, CPEB1, NSUN5, SPRYD7, ANGPTL4, SARM1, GULP1,
DAZL, ZNF467, SSX1, GHR, SCN5A, DNAJA3, TP53AIP1, RAC2, TFAP2A, GDF2, IL1A, TMCC2, LY96, CUX2, LOC102724023, QSOX1, SP140L, PARD6A, WDR46, CMA1, IER2, MORN1, GRN, ZNF354A, SST,
ABCB6, HAPLN2, CPLX3, VIM, ARPC1B, ADGRF1, MICAL2, HSD17B14, BCL2L1, HTR2A, PHF1, PTGES, IL22, PSMB4, AKAP5, FMNL1, SFTPA2, FSHB, AIM2, VAV1, PROCR, PHYHIP, MRM1, HSD17B1, MMP27,
MINDY3, ELL3, BIRC7, VAMP4, FGF7, VPS33A, RNPEP, C5AR2, NKX2-8, CSN1S1, TRIM29, CCN3, RPF1, TESK1, PRAF2, MAG, GAGE8, BEX3, TBC1D2, ZNF225, INHA, OVCA2, WIPF2, OTUB2, UPK1A,
ADGRG1, CTSK, PANX1, ENAH, H2AC7, PTK6, SHARPIN, CALML3, ELF3, HCFC1R1, DNASE2B, KLHL1, ZNF239, TNS4, S1PR2, PFDN2, PSMB5, CAV1, FAAP20, BCL2L10, DTX2, ADM, ZBTB7C, FBXL8, SOX4,
ARHGAP9, KDM7A, ZNF197, ZFTRAF1, CHD6, GLB1L, ABCA7, EIF3G, RAB6B, TRIM11, TNIP2, INO80B, KRT15, ACKR3, SLC27A3, CAMTA2, P4HTM, NUDT11, HLA-G, MROH7, DPYSL4, DUSP11, NR2E3, GYPE, NFIX,
ZNF692, IFNW1, ANKS1B, CLCN1, PTHLH, SPAG8, HSPA1B, TCP11, FAM149B1, CYBB, PDCD6, AEN, ZNF804A, CCDC40, FRRS1L, MMADHC, NIPAL3, SHC2, FRMPD4, CRYBA4, BAX, TBX5, LOC105379278, APOBR, TRIM62,
KCNH1, PLA2G4C, MOCS1, BORCS8, ANKRD46, CRYBB1, EHD3, PRKX, BTG3, SUPT5H, SSX3, CAMK1D, PPY, WNT7B, REC8, ARAP3, KCNG2, USP47, HOXA3, AREG, WARS1, PARP6, GORASP1, LIMK1, PICK1,
ISG15, MBOAT2, APOL1, PRKCI, HMGXB3, RMC1, MICALL2, IL36A, OR10H3, ZNF250, CYP2W1, PLXNB3, SPTA1, RLN1, ARSA, RELA, DUSP14, SUPT7L, SMIM29, H2BC6, HECTD3, KERA, CD79B, RASL12, TEX11,
PLAAT4, IRF1, ARHGAP32, SIGLEC8, ZNF623, NOTCH1, SLC1A7, MTERF4, DSG3, BANK1, PSG5, TRIB2, HOXB5, CDK20, LILRA3, PKIA, VAMP1, MMP2, CD52, KCNQ4, CATSPERH, SNCG, TRIM2, GPKOW, PCDHA3,
HOXB3, SUPT4H1, WDR7, LOC124904942, TTC22, GFI1B, LPAR3, COQ10B, NRDE2, PDZD7, DCAF8, YIPF3, HSD17B3, TMEM143, S100A2, FSD1, RHBDL1, NKX2-1, ETV2, MORC2, QTMAN, ARHGEF12, ROBO3, DOCK3, TSPO2

Decreased expression (1000):
RPS4Y1, ALDH1A1, APOH, APOA2, S100P, MCM3, PROS1, CCNA2, IL17RB, SPC25, NFIL3, HADH, ETFB, PLIN2, KIF15, BIRC5, MCM10, GINS2, FBF1, MIS18A, SHCBP1, PROM1, MCM5, ADI1, MAD2L1,
FBXO5, PSMG1, LBR, PLK1, ITIH2, USP1, CDC20, SUV39H1, A1CF, NCK2, KIF14, TOP2A, AHSG, PSMD10, CCNB2, TTK, FDFT1, PYCR1, DCK, HMMR, NCAPH, EZH2, PECR, STIL, EML4,
CDC6, KIF18B, KIF11, POLK, NEIL3, SKA1, STMN1, SERPIND1, ASPSCR1, APOB, KIF4A, KIF18A, ORC6, AKR7A2, PLK4, PRC1, OIP5, RHOB, MRPL12, DNAJC15, AMBP, PBK, CDT1, ASF1B, GPC3,
CDK7, CDC45, DHFR, DLGAP5, CEBPZ, SERPINC1, GIPC2, APOC3, RPS6KA3, CHAF1B, VRK1, RFC2, DCXR, SPAG5, DBF4, EXO1, ABCG5, CENPA, HMGB2, CEBPA, INPP5A, HERPUD1, CENPE, GMDS, ORM2,
CDCA3, TCERG1, HPD, APOM, PHKB, RBL1, SLC27A2, NME4, CENPN, ODAM, POLA2, TPX2, CPB2, CHEK1, PLAC8, ATAD2, CDKN3, SLC17A9, MCMBP, MYBL2, SNRPA, KIF23, SERPINA7, FABP1, PHOSPHO2-KLHL23,
MKI67, FANCC, AGMAT, ASGR1, LYZ, EHHADH, PIPOX, BCLAF1, COL9A3, FLT3, NCAPG2, ASF1A, LOC102724652, SNX5, SAA4, AGPAT5, TARBP1, PHGDH, POLA1, MRPL3, ZDHHC6, TF, ROCK2, AURKA, USP21,
MTTP, CASP8AP2, ARHGAP11A, CENPM, CREB3L2, RNASE4, PCBD1, RAD51AP1, PARPBP, DAZAP1, APOA1, PAXIP1, SLC25A1, MAP3K4, KHK, ELOVL2, ASPM, ORM1, PEAK1, NUCB2, NSMCE4A, ACOX2, DONSON, CFAP20, MCM9,
KIF20A, AXIN1, GCSH, NPR2, SLC2A4RG, PHACTR2, GPHN, NHERF1, HMGA2, PLPBP, GGH, ISOC1, MPC1, SOAT2, PAH, EIF4EBP1, SLC25A10, SRSF3, POLE2, AKR7A3, PDSS1, DEK, MPC2, ABCE1, RBMX,
SHMT2, NNT, RSU1, BLM, GINS3, SERPINA3, SLC2A2, ZWILCH, H2AZ2, ANAPC1, NUP85, PEBP1, MBNL3, ERCC6L, CSE1L, TIMELESS, THAP11, CPVL, PCK2, ERLIN1, MSH2, U2SURP, NUP43, PCYT2, LSM6,
MTPAP, PFAS, MCM6, CENPB, AP3B1, ABCC2, MAP3K1, BRCA1, IMPA2, RMI1, REV3L, DHCR7, UGT2A3, SEPHS1, YEATS4, CHAF1A, PSMA3, ADH6, MRPL19, ECHDC1, DDHD2, AGXT, POLE, MCM7, RACGAP1,
DTL, RNF144A, SEC23A, TIPIN, CHD1, NUS1, NUDT21, IL13RA1, RBM14-RBM4, TK1, SLC7A9, TFB1M, IDE, ZSCAN5A, ANP32B, MRPL23, LIME1, CDC25B, PUM2, ADNP2, RMND1, IQGAP2, DCPH1, UNG, ANKRD17,
TASP1, SYNE2, PGM1, GINS1, SNRPF, LOC112694756, ELOVL6, XYLT1, TMEM97, COQ2, NUP210, SEC13, EHBP1, HACD2, PGC, TRIP13, NQO2, TSPAN7, SLC25A13, CDC25C, ACY1, TDP1, PRPSAP1, AIMP1, ANP32E,
CAMKMT, MTMR2, UTP20, SMC5, TOP2B, SF3A2, CLCN5, ANAPC10, FIRRM, HMGCS1, CHKA, METRN, MBL2, RFC3, CPNE2, DUSP9, UXT, ACSL3, SULT1A2, IGFBP1, ACSS3, CCDC59, FAM171A1, TRIM24, DNAJC9,
ATP6V0E2, TBC1D16, LSM5, AKR1D1, SPDL1, SERPINA10, ATAD5, TMEM135, REPIN1, ECT2, NCOA3, TM4SF5, PCLAF, TTF2, SNRPB, EPB41L2, SLC30A10, E2F8, PDIA5, HAT1, CEP55, SEC24A, ASH2L, AP5S1, GALK1,
NUP54, APBB2, NUP93, CHPT1, PDE3B, USP39, MAOB, ADISSP, HNRNPA2B1, LMNB1, SHMT1, RPA3, FOXM1, MTHFD1, DDX46, TCP1, DNA2, SOD1, MRPL35, ATP1A4, BLTP3B, AP5M1, MGAT4A, HNRNPR, CPED1,
RNF130, PIK3R4, MCUR1, EBAG9, TXNDC5, CFI, TUBGCP4, ASGR2, NCOA4, RBP4, TMPO, ARID3A, RABGGTB, RBM3, ZBTB35, CD99, HS2ST1, SAE1, TIA1, PXMP2, NUP133, EXOSC9, PSIP1, EMID1, SULT2A1,
CEP350, PAICS, SLC31A1, HNRNPDL, SCAF8, MPHOSPH9, XPO1, MCM4, BLOC1S1, SNX4, HNRNPA3, CEP57, SNRNP25, CETN3, MAT1A, SSUH2, S100A1, DCP2, TOMM70, CAPN7, SLC43A1, HSD17B11, LRP5, MRPS2, CAND1,
ARL5A, MGP, WDHD1, LRRC40, ISOC2, TNS2, FEN1, TBC1D5, TMEM38B, LARS1, DEPDC1, HELLS, ATP5PO, VIL1, SMCHD1, USP13, PRMT1, TRMT11, PIMREG, UQCRC2, MDN1, DECR1, TUBD1, CDCA4, CEP43,
NSMAF, UBP1, DBNDD1, SYNCRIP, ZMYND11, SIVA1, HJURP, SULT1B1, CHMP6, NEK4, POLR1A, SDC2, SNRPB2, AKT1, LRPPRC, TBC1D1, ZNF189, TACC3, DNMT3B, MTREX, PDHA1, FER, NEK2, RFC4, IDH2,
GPN3, COX5A, BORA, SETD5, SRSF2, TASOR2, RBM12, WDR18, PDZK1, QSER1, CDK1, CTNNAL1, CTSG, ABCC6, CDKN1B, GK, TRA2B, FXN, MRPL42, WAPL, PTGES3, RFWD3, RIOK2, TLCD3A, GRB2,
SMYD5, CTPS2, UQCRC1, DSN1, TUBGCP3, KAT8, ADGRG2, SMC4, CIDEB, MAN1A1, FKBP3, FANCI, SNX24, SLC47A1, ANAPC15, GATD3, BSPRY, DHRS4, PNPLA3, CTCF, ZNF551, ARHGEF10L, SLC37A4, NELFB, CHRNA5,
GOLPH3, AUNIP, CCNB1, TRMT5, HMGN2, NDC80, CENPU, ANGPTL8, AAAS, SFMBT1, HSPA14, C4BPA, CDK4, ZBTB24, HAUS6, USP24, RAB11FIP3, HSPD1, SMARCC1, DHRS3, GLDC, CNNM3, SEC31A, THOC7, CENPX,
FOXRED2, CNRIP1, SIAH1, IPO5, ALDH18A1, IFT52, CENPI, MELK, MLLT10, HSDL2, SNRPA1, SH3D19, ZMYM1, REST, SMARCB1, RUVBL2, AFG3L2, GMPPB, GEMIN2, RSRC1, TESC, GABPB1, GUF1, LSM3, PPP2R3C,
NOL11, TMX1, APRT, SRSF10, CEP85, MRPS27, ITIH3, DET1, RHOBTB1, GTSE1, CD7, ANKRD44, XPOT, MZT2A, CRLF1, ELAVL1, CYP27A1, RMDN1, HEATR3, PRRC1, ZHX2, SNX2, CDR2, MPHOSPH10, PTPRG,
PDF, ZNF587B, NDUFC1, SPAST, FAM20B, SUMO4, TIMM13, MAPKAP1, MATR3, DDX51, BMPR1A, PRPF39, ICE2, GCFC2, TRDMT1, SF3B5, H1-10, GNA11, CNPY2, FZD4, UCHL5, HLA-DRB4, TOPBP1, DAG1, COQ3,
HMGN1, PLCB1, PEG3, HMGB1, BLMH, KDELR2, DIXDC1, RECQL4, PHLPP1, PHYH, CSTF3, B3GNT2, ALG9, EXOSC8, PTCD3, MYC, POLR2I, UGGT1, KIAA0586, GJB1, GLRX5, TROAP, THOP1, NUBPL, RAB33B,
PIGZ, BHMT, CYB5A, KANSL1, DDX39A, CD320, ASB13, SERPINF1, PHB1, NCAPD2, PPARG, CLIC4, ACO1, C4BPB, CRTC3, SETD2, SOCS6, LRIG3, NUP205, SERPINF2, FANCA, LRRC20, GET1, MZT2B, NUP160,
STAG2, CYB5B, TRIM28, CDKAL1, ALG3, HOXC8, MNAT1, ANG, HNRNPAB, APOC1, ALDH8A1, TTC28, DHRS2, NCAPD3, STX17, TMF1, CSTF1, NUBP2, SMC3, PPIH, RHBG, DCAF7, MTIF2, ELF2, NOC4L,
EVL, TIMM9, SUZ12, GINS4, MRPL48, MOCS2, TMEM131L, IARS1, AZIN2, ZFR, LLGL2, PFKL, COMMD10, LMAN1, ARL6IP1, TRH, NR1H4, EIF3CL, MIS18BP1, CENPC, CD58, MTR, KIF20B, LSM4, C2CD5,
CNOT1, TAF9B, UGP2, CENPS-CORT, MYLK, RPN2, TFAM, PRDX4, CLN6, HNRNPUL1, NDC1, NDUFS7, PKIG, EMC8, WWP2, ATAD2B, NPM1, OAZ1, ACADM, COL2A1, EPRS1, BPIFA1, PPIP5K2, VASH2, TEDC2,
SSR1, SERBP1, POLD1, PUS7L, MCRS1, LARS2, SLC19A1, SIAH2, CBX3, NCAPG, CDK5RAP2, CLINT1, SLC25A40, PJA2, GFPT1, SASH1, CYREN, HNRNPM, HACD3, ATP5PF, MYO5C, MRPL39, ZNF286A, RBM7, GAS2,
CNDP2, CENPF, CD5, UPF2, HADHA, GTPBP6, NAE1, FAM184A, KDM5D, KDELR1, TOMM20, KRCC1, ARMC1, ANKRD40, TBCA, CDC40, MARCHF7, PIEZO2, IBTK, NDUFAB1, APPL1, EIF1AY, STT3A, RFX7, ZNF556,
SRPK1, PNN, IARS2, DDX3Y, QPRT, KRR1, FASTKD5, BEX2, NDUFAF4, AURKB, CASKIN2, AK6, POLR3K, HPRT1, NR1D2, NUP37, KIF22, REV1, KLHL7, JMJD1C, BUB1, ZNF16, FGFR4, HIP1, VPS54,
AP1AR, GNE, SNTB1, SLC26A2, SLC35A3, HEATR1, FXYD2, TBC1D10C, MGST2, ERBB3, NASP, DHRS11, ARMCX5, ABCF3, HSPE1, SOAT1, CLOCK, HSP90AA1, UGDH, ASDURF, NEMF, MRPS7, SMAD2, ZNF518A, ENOPH1,
POMK, HDDC2, RRBP1, RPN1, SEPHS2, DUT, PHIP, KIN, NOSIP, KAT7, CARMIL1, CD302, CWF19L1, ZMYM4, EMC9, C1QTNF3, CTAGE8, PCIF1, GNA12, TRAPPC2L, RAD54L, PPFIA1, UTP18, ACOT2, XPO6,
QKI, CHD9, USP11, CTSC, MAGT1, SNRPD2, C5, PRL, COASY, FLVCR2, TMED7, RAB4A, UBE2NL, WDR43, DNAAF2, DHTKD1, FOXN2, NXT2, UBE2G2, WDR33, IMMT, PPID, ZC3H7A, NAA15, ZBTB10,
KNTC1, ARL2, DLAT, NLGN4Y, SLC27A5, HSP90B1, RPIA, MTDH, PGLS, FGA, THOC2, TMEM123, CLEC1A, TLK2, CS, TXNL4A, SRP72, MKRN2, RGN, CSNK1G3, NDUFB11, RPS15A, PPP6R1, ARFGAP2, SON,
SOBP, SCYL2, MAGED1, JRKL, INPP5F, PCM1, SLC7A6, TMEM267, NAGPA, LYRM1, DENND10, RBM12B, CSK, PDE6G, ACSL1, DOCK1, WTAP, OGFOD1, DKK1, RAMP3, KIF2A, RBM15, KYNU, CCNF, SCCPDH,
CPPED1, EPM2AIP1, HAPSTR1, DHX29, SDAD1, SEC23IP, TRIM26, PRODH2, LYRM2, ACOT7, CDC23, NPLOC4, A2M, DOCK2, OBI1, NFU1, SPOCK2, PTBP3, RPS5, RRM1, PM20D1, SERPINA5, MTO1, NSMF, GAMT,
PAPOLA, RANBP2, SRSF7, GPS1, RIOX1, FASTKD3, CCDC170, BPTF, CDH11, DTYMK, IDI1, UBE2V2, EPS8, WWOX, CCT6A, NUSAP1, PDE8A, OGFOD3, UGT2B17, BUB3, URB2, SCD, EIF4EBP2, SOCS5, MCCC2
